# CRCGN017_MCF10A.WT.HP_24H:G03

Organism: Homo sapiens
Source: Harmonizome dataset Carcinogenome Chemical Perturbation Carcinogenicity Signatures
Set type: small molecule perturbation
Association: gene-small molecule perturbation associations by differential expression of gene following small molecule perturbation
Measurement: gene expression by L1000 assay

tris(1-chloro-2-propanyl) phosphate 11.22 um perturbation at 24 h in MCF10A.WT.HP (Carcinogenome)

Increased expression (17):
- DYRK3 (dual specificity tyrosine phosphorylation regulated kinase 3)
- ABHD6 (abhydrolase domain containing 6, acylglycerol lipase)
- HBB (hemoglobin subunit beta)
- UGDH (UDP-glucose 6-dehydrogenase)
- CERK (ceramide kinase)
- SYNE2 (spectrin repeat containing nuclear envelope protein 2)
- CLNS1A (chloride nucleotide-sensitive channel 1A)
- EAPP (E2F associated phosphoprotein)
- PTGS2 (prostaglandin-endoperoxide synthase 2)
- PKN1 (protein kinase N1)
- HERPUD1 (homocysteine inducible ER protein with ubiquitin like domain 1)
- GRB10 (growth factor receptor bound protein 10)
- ZMIZ1 (zinc finger MIZ-type containing 1)
- ACAA1 (acetyl-CoA acyltransferase 1)
- SNCA (synuclein alpha)
- MGAM (maltase-glucoamylase)
- RSF1 (remodeling and spacing factor 1)

Decreased expression (15):
CCNB2, CD81, DNM1L, HSPA1A, HMGCS1, RALA, UQCR10, SCAND1, RALGDS, ETFB, KRT14, MSMO1, HIF1A, PPIE, GADD45B
